Organism: Homo sapiens
Source: Enrichr library LINCS L1000 Chem Pert
Set type: genes differentially expressed after treatment with a drug or compound
Resource: https://clue.io/

Up-regulated or higher (66):
- AAGAB (alpha and gamma adaptin binding protein)
- AAK1 (AP2 associated kinase 1)
- ABCA5 (ATP binding cassette subfamily A member 5)
- ACSBG1 (acyl-CoA synthetase bubblegum family member 1)
- AGL (amylo-alpha-1,6-glucosidase and 4-alpha-glucanotransferase)
- AQP1 (aquaporin 1 (Colton blood group))
- ARHGAP33 (Rho GTPase activating protein 33)
- ARHGAP35 (Rho GTPase activating protein 35)
- ARID4A (AT-rich interaction domain 4A)
- ATP11A (ATPase phospholipid transporting 11A)
- ATP2B1 (ATPase plasma membrane Ca2+ transporting 1)
- ATP2C1 (ATPase secretory pathway Ca2+ transporting 1)
- ATRX (ATRX chromatin remodeler)
- BAHCC1 (BAH domain and coiled-coil containing 1)
- BCLAF1 (BCL2 associated transcription factor 1)
- BLVRB (biliverdin reductase B)
- CA4 (carbonic anhydrase 4)
- CACNG4 (calcium voltage-gated channel auxiliary subunit gamma 4)
- CARMIL1 (capping protein regulator and myosin 1 linker 1)
- CCL5 (C-C motif chemokine ligand 5)
- CCND2 (cyclin D2)
- CD44 (CD44 molecule (IN blood group))
- CDC40 (cell division cycle 40)
- CDT1 (chromatin licensing and DNA replication factor 1)
- CDYL (chromodomain Y like)
- CGREF1 (cell growth regulator with EF-hand domain 1)
- CHD8 (chromodomain helicase DNA binding protein 8)
- CHMP1B (charged multivesicular body protein 1B)
- CHRNA9 (cholinergic receptor nicotinic alpha 9 subunit)
- CLDN7 (claudin 7)
- CNPY2 (canopy FGF signaling regulator 2)
- CTSS (cathepsin S)
- CYP3A43 (cytochrome P450 family 3 subfamily A member 43)
- DDX10 (DEAD-box helicase 10)
- DEPDC1 (DEP domain containing 1)
- DKK3 (dickkopf Wnt signaling pathway inhibitor 3)
- DNTTIP2 (deoxynucleotidyltransferase terminal interacting protein 2)
- EHMT1 (euchromatic histone lysine methyltransferase 1)
- EN1 (engrailed homeobox 1)
- EPHA3 (EPH receptor A3)
- ERBB3 (erb-b2 receptor tyrosine kinase 3)
- FAM149B1 (family with sequence similarity 149 member B1)
- FAM234B (family with sequence similarity 234 member B)
- FGF5 (fibroblast growth factor 5)
- GFAP (glial fibrillary acidic protein)
- GOLGA1 (golgin A1)
- GPR22 (G protein-coupled receptor 22)
- HDAC6 (histone deacetylase 6)
- HEMK1 (HemK methyltransferase 1, mitochondrial release factors N(5)-glutamine)
- HEY1 (hes related family bHLH transcription factor with YRPW motif 1)
- HNF4G (hepatocyte nuclear factor 4 gamma)
- ICMT (isoprenylcysteine carboxyl methyltransferase)
- JPT2 (Jupiter microtubule associated homolog 2)
- KIF5C (kinesin family member 5C)
- NUSAP1 (nucleolar and spindle associated protein 1)
- REEP5 (receptor accessory protein 5)
- SH3BP5 (SH3 domain binding protein 5)
- SLC5A6 (solute carrier family 5 member 6)
- SPAG7 (sperm associated antigen 7)
- STX1A (syntaxin 1A)
- UTP14A (UTP14A small subunit processome component)
- ZNF783 (zinc finger protein 783)
- ZNHIT2 (zinc finger HIT-type containing 2)
- ZSCAN12 (zinc finger and SCAN domain containing 12)
- ZSCAN16 (zinc finger and SCAN domain containing 16)
- ZZEF1 (zinc finger ZZ-type and EF-hand domain containing 1)

Down-regulated or lower (43):
- PPFIBP2 (PPFIB scaffold protein 2)
- PPP1R14B (protein phosphatase 1 regulatory inhibitor subunit 14B)
- ABCC5 (ATP binding cassette subfamily C member 5)
- ABR (ABR activator of RhoGEF and GTPase)
- KCNK7 (potassium two pore domain channel subfamily K member 7)
- AKAP13 (A-kinase anchoring protein 13)
- IL21R (interleukin 21 receptor)
- KLHDC8A (kelch domain containing 8A)
- H2BC8 (H2B clustered histone 8)
- SFRP1 (secreted frizzled related protein 1)
- PGM5 (phosphoglucomutase 5)
- CLEC1B (C-type lectin domain family 1 member B)
- OXCT1 (3-oxoacid CoA-transferase 1)
- DSP (desmoplakin)
- ELK4 (ETS transcription factor ELK4)
- GMFB (glia maturation factor beta)
- AGPAT1 (1-acylglycerol-3-phosphate O-acyltransferase 1)
- TMEM106C (transmembrane protein 106C)
- MEAK7 (MTOR associated protein MEAK7)
- GABBR2 (gamma-aminobutyric acid type B receptor subunit 2)
- ICAM3 (intercellular adhesion molecule 3)
- IGHM (immunoglobulin heavy constant mu)
- CTTN (cortactin)
- L1CAM (L1 cell adhesion molecule)
- PFKL (phosphofructokinase, liver type)
- PPIA (peptidylprolyl isomerase A)
- JMJD7 (jumonji domain containing 7)
- TM4SF1 (transmembrane 4 L six family member 1)
- ALDOA (aldolase, fructose-bisphosphate A)
- GJB3 (gap junction protein beta 3)
- COPZ1 (coat protein complex I subunit zeta 1)
- CUL4B (cullin 4B)
- SNHG20 (small nucleolar RNA host gene 20)
- GNPAT (glyceronephosphate O-acyltransferase)
- ATP2A3 (ATPase sarcoplasmic/endoplasmic reticulum Ca2+ transporting 3)
- NR1H2 (nuclear receptor subfamily 1 group H member 2)
- IMPDH1 (inosine monophosphate dehydrogenase 1)
- INTS9 (integrator complex subunit 9)
- DNMT1 (DNA methyltransferase 1)
- CCL22 (C-C motif chemokine ligand 22)
- NCR1 (natural cytotoxicity triggering receptor 1)
- KRT31 (keratin 31)
- KRT16 (keratin 16)

Set: CPC013 HEPG2 6H-s1154-10.0
